Organism: Homo sapiens
Source: Harmonizome dataset LINCS L1000 CMAP Chemical Perturbation Consensus Signatures
Set type: small molecule perturbation
Association: gene-small molecule associations by differential expression of gene following small molecule perturbation
Measurement: gene expression by L1000 assay

Increased expression (221):
PDHX, DUSP22, ZNRD2, COMMD9, CYB561, PLA2G6, GADD45B, PRSS12, EML4, GADD45G, DDIT3, PAN2, TMEM14A, PMPCB, SREBF1, MRPL11, APIP, KCNC3, PECR, MMACHC, MMP11, RAB40C, FAM174B, MIS18A, AKIP1,
PLD2, BDH2, HPS5, TBC1D8, DBT, TIMM23, ENO3, SLC5A5, POLR2D, IFNGR2, CHKB, RBM3, ERBB3, SH3TC1, COPZ2, FIBP, UQCC1, MGMT, ZNF710, HOXA6, GFUS, NDUFS1, USP39, MXD3, RNF7,
SDHC, HOXB9, NAP1L1, RSRC1, COA3, ORC3, SMCO4, COPS7B, CTAG2, MTUS1, GTPBP8, SLC66A1, STK16, DDX50, RWDD2B, SEM1, KRR1, DNAL4, FBN1, NABP2, NINJ1, NIF3L1, MED28, SPAG7, DHX58,
TOMM22, LSM12, MBL1P, PNPO, MAGEA3, MYL6B, PREP, SSR3, MTX2, FXYD3, SPIDR, PGRMC1, SNRPB2, RAB13, TMCO6, PPCS, TBC1D2, CAMKMT, GMFG, PEX13, TUBA4B, AP3S1, FGL1, ACOT8, IFITM3,
BCKDHB, NEIL1, RBX1, MAIP1, RNF141, TAF6L, RARA, EFNA3, TMEM131L, C22orf31, AKR1A1, EDN2, IFITM2, HMG20A, CLEC2B, NDUFB5, MYOZ1, NKX6-1, OSM, PXMP4, TARBP2, LZTS3, STON1, TMEM126B, EBI3,
NPY6RP, RIMBP2, FABP5, POLDIP2, TSPAN12, FGA, ATF6B, F2R, AP4M1, MAP3K10, SIGIRR, PIK3IP1, LDB1, NDUFB3, NXT1, RMDN1, AMBRA1, DMAC2L, ANKZF1, DOC2B, KIF26B, SLC29A2, CD9, THAP4, MYCBP,
EFNA5, TBXAS1, SMAD3, VBP1, PDHB, LILRB1, SCNN1G, FAM193B, PCDHB6, HOOK2, UBL3, PTPRCAP, DCAF6, ATN1, CXADR, RNASEH2A, PPFIA2, ZFHX3, FARS2, RMND1, ACP1, ITGB8, SSX3, SINHCAF, NOAZFP,
AGFG1, FABP6, TOP6BL, QSER1, RFC3, EVI2A, AMZ2, RPL3L, CRLF2, RBBP9, GOLGA2P5, ST20, LRRC61, CD151, MRPL17, DNAJC9, IL15RA, NGRN, CHPF, SGCE, WDR41, RARRES2, B4GALT7, TERT, RWDD3,
SAP30, ARL6IP5, ALG12, TUBA4A, LPO, H2BC3, H6PD, CIRBP, MT1E, UBA3, MXD4, IL15, CIAO1, ZNHIT3, CBR4, ACVR2A, SLC35E3, POFUT1, LIAS, DUSP2, DEPP1

Decreased expression (314):
CTAGE1, ZNF510, TAS2R1, PLCXD1, HDAC4, TBX4, FLRT1, REN, FMOD, H2BC12, PPBPP2, SMARCA2, PVT1, EPS15L1, OR6A2, GAN, SPATA2, BEAN1, PAPPA2, RHOA, RAVER2, SEMA6D, CNNM4, CELF3, TOP1,
ZNF34, ZNF432, SH3GL2, GPRC5D, CHD2, IFNA16, GPM6B, ZNF506, TLK2, ZNF609, MARK3, ZNF287, TTC9, DGKI, SNRK, TSHB, TAS2R16, PPP1R12B, BEGAIN, GPM6A, ADCY10, BCAN, KLHL18, PHLDA2, VLDLR,
APLP2, PRDM4, MAML1, GRIA2, ZNF180, ACTL8, OR11A1, CRYGB, B4GALT3, TPMT, NMBR, GOSR1, SEC16A, GRIN2B, CHD8, SMCHD1, TM9SF2, GRIA4, BAMBI, TOB2, EIF1, DYNC1H1, ZCCHC4, TUBB6, OR1E1,
MC5R, SEZ6L, RNPS1, H2BC13, ITGA9, TNN, NFRKB, PCDH9, EXOC6B, PPP1R11, ZNF157, GMEB1, ZNF84, KIAA1549L, TPSAB1, PDE1B, DIAPH3, NOVA1, YOD1, DEPDC5, DHX30, NUDT7, ZNF222, DMWD, FCHSD2,
NFASC, HSD17B14, NSUN7, IFNW1, MTOR, SRPRA, MPPED2, PTK2B, AGO4, PTHLH, BAIAP2L2, HERC2, ZNF574, FCGR1A, CYP11B2, NPVF, SLC26A3, MYO3A, EPB42, SLC2A4, SETBP1, RUNX1, GNE, AQR, C6orf47,
STIM1, RBBP6, ZNF174, FOXJ2, MMP12, NYX, ARHGEF18, ZNF835, BTN1A1, ZNF117, SLTM, OR2F2, KIF24, IGSF9B, GNRH1, TTC28, ZNF274, RRN3, KRTAP2-4, FBXO46, FAM110B, CHRM2, PDZD7, USP29, MDC1,
USP2, PARP1, CRB1, ENDOG, AGTR2, DCX, ZNF236, OR7E24, HLA-G, PI4K2A, RAB3GAP1, ABCF1, CBFA2T3, FUT9, GPX5, IFNA5, ZBTB43, KCNB1, CALCB, JAK2, AREG, HERC3, RMC1, CCNJL, URGCP,
HYOU1, BRAP, SCN2B, ZEB2, RAP2B, TIMM17B, SRF, TEX15, BCL2, HBBP1, RALGAPB, ANKRD34C, LALBA, CADM3-AS1, CDH4, ARCN1, SCN1A, RNF40, ZNF711, QTRT2, CDC45, FXR2, TCN1, MCF2L2, SLC6A20,
MSANTD2, TXNRD1, GALNS, ZSCAN32, TENT5C, SLC67A2, GNRHR, SLAMF1, PHF8, CDK13, NOL4, GCC1, CREBBP, XCR1, SNX19, MYO16, GJA4, ZNF264, GPATCH2L, RGS20, CD84, PRY, DGS2, ZNF468, PROZ,
SNIP1, RGS7, NDRG1, NXF1, RFPL3, PPARD, ACAD8, PICALM, SPDEF, BAHCC1, MGAM, GCM2, USP20, GABRG3, HSPA12A, EPHA7, PFKP, TUBGCP4, ZNF227, GCM1, RPAP2, TFE3, PPP1R10, ENTPD3, CPQ,
ADTRP, WARS1, CNOT1, MIR9-1HG, MAP2K1, PRDM10, BSN, IL33R, ZNF695, METTL25B, ZNF35, ZNF135, NCAM1, TRAF3IP2, PRPF8, ZC3H11A, OR7A17, SLC25A6, SPTA1, PPP2R2A, MGAT4C, HNRNPU, XIAP, RANBP6, ADAMTS7,
VPS50, OGN, HLA-F, ADAM29, IP6K1, UBE4A, SORBS1, OTOR, B3GALT1, LIPG, MTHFD2, SOX17, FAM3C, FAM135A, LPIN2, SIGLEC6, TRHR, LCOR, CTNS, GFM1, MS4A2, CD177, DMP1, SIPA1L1, ZBTB7A,
COLGALT2, BRS3, RNF111, CA1, GATAD2A, RRP12, CTNNA2, DGCR5, TATDN2, CCDC82, MAP3K5, PTPRE, ZNF484, MROH9

Gene set: BRD-K78886448
